GSE139975_3_v_1_rnf2_mouse
Mus musculus (genes given as human orthologs), Harmonizome dataset RummaGEO Gene Perturbation Signatures

rnf20/40 control isolated adult cms r26fscas9 2a gfp/+ myh7yfp/+ age postnatal 4 weeks sample type (gfp+) aav tnt cre vs gata4/6 ko facs sorted p6 cms r26mtmg/mtmg gata4fx/fx gata6fx/fx age postnatal day 6 sample type (gfp+) aav tnt cre (RummaGEO, )

Study: GSE139975
Link: https://rummageo.com/term-search?q=GSE139975
Set type: gene perturbation
Association: gene-gene perturbation associations by differential expression of genes across RNA-seq samples from NCBI GEO
Measurement: gene expression by RNA-seq

Increased expression (1166):
MUC1, TCEAL7, LCTL, MAF, ANKRD17, FBXO11, WIPF2, ZWILCH, MAPK8, EZH2, OPHN1, SLC18A1, PGM5, NSD2, SESN3, ADGRG2, SERBP1, UBN2, SRGAP1, ZNF609, GPRIN3, HEY2, MTDH, RERE, PALLD,
TGFB2, PLPPR1, ADCY1, DDX21, GMNN, LHFPL4, BCORL1, PTMS, BMPR2, SLK, DIAPH1, ALPK3, LDLRAD2, BMP10, ADAMTS8, CBL, THSD7A, TTLL7, MYL9, CCDC112, BEX4, ASAP1, RNF150, HEPH, TCHH,
UBR4, MAOA, SMC4, GADL1, HMMR, APC, SAMD4A, SMG1, GHRL, KRT26, ADAM9, PCBP2, CAMK2G, SEMA3C, SYNCRIP, SYTL2, PRRC2B, WASF1, RYR3, SHANK1, SFSWAP, TET3, RGS9, MAP4K4, PARPBP,
KSR1, RXFP1, SLC40A1, ENC1, SCAI, SIPA1L1, RPS24, SAMD5, SEC24A, RADX, MBD6, E2F3, GRIK3, NF1, NEK6, KNL1, PCGF2, RFX3, MACF1, COL6A2, TRO, ALG10, TCEAL9, TIGIT, SERTAD4,
PABPC1, NPNT, ZC3H12B, PEG10, NCAN, BAZ2B, PHLPP2, CHD8, CBX3, ERLN, THBS1, ZFHX2, RTN4, CUX1, HMBOX1, ARHGEF12, NOPCHAP1, TNK2, MYO9A, OTUD7B, MTFR2, PRPF38B, DDX25, KMT2D, NUAK1,
ANP32B, CCDC8, MIB1, HIF3A, FOXK1, FAM193A, SLC6A16, NAALADL2, KLHL29, BRD4, BPTF, ZC3H7B, SPEN, SELENOT, USP29, NUSAP1, ZFP37, BCLAF1, GABBR1, RBFOX2, IKZF4, YY1, MAML2, SLITRK4, CLIP3,
NEURL1B, GABRQ, ELF5, SEMA5A, MAX, AHI1, PRPF40A, RAD50, MYL4, ASTN2, PHF21A, WIPF3, RNF168, ZBTB37, SLC25A23, ACIN1, ZBTB39, MYOM1, CCNB1, SIK1, HNRNPD, KCNH7, HNRNPUL1, GNG2, HIVEP2,
PDK3, ROR2, CENPH, TCF20, ZMAT3, NSG2, BEX2, N4BP2, DDX5, HECTD2, STAG2, CNKSR3, RPL3, LNP1, KIRREL1, CRAMP1, PAPPA, TULP4, AKAP6, INSR, ZNF488, GASK1B, CCNK, SUSD2, NAP1L2,
CHMP4C, FIGNL1, PRC1, TET2, DIO2, B3GNT5, CEP164, GPNMB, FSTL3, CUL4B, WNK1, C14orf132, UTS2B, MYO5A, ARID5B, LINGO1, MYH10, ZDHHC22, ZNF827, GSK3B, ZDBF2, CDKN3, MVB12B, KIF1A, ALCAM,
LIN28B, NHS, BICDL2, CHGB, ARL4C, LRP4, HNRNPH1, SREK1, POU2F1, ACTN1, BRWD3, STOX2, PIP4K2B, PTPRF, ZMIZ1, CRH, MSI1, DDHD1, PET117, RCN1, MASTL, ARID4B, FLRT2, RSPO3, SEL1L3,
AKT3, GABRB3, SLC8A1, MAP1B, CLDN2, ADAMTSL1, MUC2, RAB11FIP2, LUC7L3, NFIB, OR8I2, GALNT17, ASXL2, BEX3, CRYBG2, LAMA2, CDON, EVI5, AIPL1, AMOTL1, LRBA, PRSS57, SH3GL3, CES5A, PHC3,
DCC, CHD3, ARHGAP35, SKA1, SPECC1, BMP5, PLK1, DHX9, SEMA3D, DDX23, DPY19L2, HNRNPA3, SKI, ACRV1, VASH2, ACSL4, CDH3, CDK12, NPY1R, VASH1, NFIC, F2RL1, SPTBN1, FXYD4, PNMA8C,
ARHGAP11A, ELOVL6, TTBK2, SYNGAP1, TPX2, KNTC1, KAT2B, ZNF248, JMY, SLTM, PDPN, PCLO, BCL9L, SON, DCDC2, SOX11, C1QL3, FKBP1B, MKX, SLC45A1, ZNF704, JMJD1C, BCL2L2, PPP1R12A, HCN4,
DPY19L3, TTC3, HTR1B, KIF20B, SPRY2, FHAD1, CENPI, IL33R, TICRR, PPIG, CHRNB4, ILDR2, HMGN3, STYK1, RBM25, CD24, GKAP1, RBM3, WWC1, RPRD2, INO80, CAPN6, HERC2, COL12A1, PRDM9,
ATN1, TNRC6A, TMA16, SOS1, MUC6, NCOA6, ACSBG2, CREB5, BRPF3, GRIA3, CCDC136, TOX3, COL4A6, ADAMTS17, TRIM41, TOP1, ZNF660, PA2G4, CEP295, PPM1E, SEC24B, CIP2A, PUM2, MBTD1, SENP6,
ANKRD52, NKAIN2, SFPQ, C14orf39, ATXN2L, HIVEP1, UVSSA, SPOCK2, ALK, MYLK, UBE2C, HDX, XRN1, PER1, ANP32A, CLCN5, FHL1, DZIP3, IHO1, GDF11, TAGLN, IGSF9B, ATP1B1, NIPAL2, NKRF,
LMBRD2, PURA, HNRNPUL2, MDC1, SPAG5, TTN, TBC1D8B, ELAVL3, ARK2C, EREG, FAM171B, GPR173, CACNA1D, CTNND2, A4GALT, BRDT, GRAMD2A, SNAP91, CDC27, DPYSL3, TAB2, TNFRSF10B, CENPK, NIBAN1, RAD21,
SP1, PDZD4, GMEB1, DIAPH2, PNN, ADAMTS6, KMT2B, BOD1L1, MPG, FUS, NOP58, MEST, ARHGAP21, ZBTB10, REV3L, KAT6B, PRRC2A, TLR1, SLC39A6, HACD4, DLC1, DEK, XPR1, TCAF1, CHIC1,
ING2, IGF2BP3, USP7, KIF1C, FMN1, ATL3, ITGA4, LRCH2, CCN4, TPCN1, TCEAL8, MAP3K9, PLAG1, SLC7A1, TEAD1, KIF26B, ARID2, WFDC12, ADAMTS20, TEX29, SV2C, PARM1, CNN1, BCL11A, OR10G6,
PALM2AKAP2, TSLIG3B, ANLN, MAML3, MBD5, TMEM151B, WNK3, MAP3K20, TMEM196, LAMC1, EIF5A2, FHOD1, NEIL2, RARA, TNNT1, NPAS4, CPLX2, SLAIN1, TANC2, MYBPC1, ARFGEF3, TUT4, P3H2, RAB15, MIER1,
NT5C2, FLRT1, NUF2, CDH6, CXXC4, ENO2, SORBS2, EEF1A1, ZFHX4, MTX3, SMAP1, INTS6L, FNBP4, GABBR2, NEGR1, C6orf62, CEMIP, ITGA9, SERPINE1, NPM1, CDKN1B, DDX17, TIAM1, PODN, DLX6,
TAOK1, SHANK2, IL25, KCNC1, TXLNG, HIF1A, TEX9, STYX, BUB1B, DOT1L, BPIFC, RAD54B, TGFB1I1, PURB, SLC38A1, MTSS1, EIF3A, EPHA3, CDCA3, HMCN1, IRF2, SLC8A3, CERT1, ASDURF, SHH,
PTGDR, STON1, RAD23B, KCNQ5, LDLR, COL23A1, NKTR, KIF5C, SRRM2, NCAPG, PIF1, SETD2, TNRC18, FAT3, SETBP1, ERC2, RPS6KA3, PRKG1, GPSM2, PKP4, GATAD2B, MIS18BP1, EIF4EBP2, MAP4, MPHOSPH8,
PRRG4, FMNL2, TOP2A, CHML, PAN3, USP53, CDC42BPA, SYPL2, PMEPA1, MYEF2, FBRS, TMEM163, EML5, MARF1, TSHZ1, EPB41L1, GNAQ, WDR76, FNBP1L, ZCCHC9, SRGAP3, YTHDC1, SULF2, CSRP1, ARID1A,
RAD54L2, SYNM, METTL27, SAV1, TGFBI, NCAPH, OLFM1, TARDBP, TBX20, PLXNC1, VPS13D, SYNE1, KLF5, SRPK2, AGAP1, USF3, SMC2, DHCR24, HNRNPDL, GPR75, LOXL4, RTL5, KDM6B, P4HA3, CCDC39,
AEBP1, DYNC1I2, PSIP1, NCAM1, LIX1L, MINAR2, SMARCA1, LUC7L2, MOB1B, ZNF318, SOCS7, FRMD3, ABCA5, SETD1A, EP300, SETD5, RGS20, XIRP2, CCP110, ZFYVE9, RASAL2, AUTS2, CKAP2L, NUCLEOLIN, ATP13A3,
DYRK1A, CDH8, FREM3, STX16, C4orf54, THSD4, BUB1, SEPTIN6, PIGT, CALD1, XIAP, DLX5, GAD2, ASPM, PABPC4, CREBBP, ABI3BP, ULBP1, WSCD2, IP6K2, KCNMA1, PAK3, LIG1, TRIM59, CD55,
DNMT3A, QSER1, ACACA, NECTIN1, SLIT3, TMEM200A, UTRN, KIF15, RPL5, NKX6-1, TTK, BACH2, PTMA, PNISR, ZFC3H1, NAV2, TRA2A, PLXNA4, SCML2, SLC4A1, BRCA2, RSF1, EFNA5, AKAP13, TPR,
PCDHB15, SPTAN1, DRGX, SYCP2, CHD2, LYPD6B, SDK1, PLAGL1, NET1, EIF2S3, TMEM132D, SMAD9, PBX1, ZNF25, THSD7B, CACNB4, HERC1, PLA2G4A, VCAN, CTIF, SLC10A2, ATRX, FAT1, PGPEP1L, CDCA8,
DYNC1H1, PRR12, MYH7, FOXM1, ST6GALNAC5, TRIM33, ASAH2, TUNAR, FZD5, DEPDC1, PPFIA4, ECT2L, MYH8, NACA, IFT74, LRP2, SERINC4, TCEAL5, RPL17, CCNA2, HSF2, SET, MYB, IGF2R, VEPH1,
FGF10, TCERG1, FRYL, CHMP4B, NSA2, NEK2, BIRC6, UST, PTN, PDZRN3, SSB, MARCHF4, FAM177A1, GFRA2, MAGI3, MYOZ3, TMEM178B, DLG5, TPM2, CENPE, CYRIA, INO80D, MYCBP2, LRRFIP1, GATA6,
NAP1L1, HABP2, DCAF6, PARP4, BRSK1, TLK1, SETD1B, NEXN, FGF23, ACTR3, ZNF326, RASSF8, DBF4, GRB10, SHISAL1, NIPBL, VANGL2, SRCAP, BMP2K, OR2W1, PKN1, EFCAB3, FAM184B, GARIN4, CACNA2D4,
DUSP26, EEA1, FILIP1, PEAK1, HSD17B11, CTNNA3, ASH1L, RFX7, CDKL5, STK24, NWD1, CDCA2, ERBB4, SAA4, KIDINS220, VPS13C, KIF11, PHF14, ZNF462, MED13, BCL9, CDC25C, FILIP1L, GPR161, FAM124A,
TAF15, ARIH1, CCDC63, GPC2, IDI1, DDX3X, QTMAN, RBM26, SPATA31G1, BCR, PLD5, CCDC34, GPR83, BIRC5, ELAVL4, PRDM2, ZBTB4, TMEM252, GAS2L3, NASP, EPPK1, DICER1, ELAPOR1, OR51B4, MICAL3,
TRIO, ADCY2, ZNF362, CLCF1, ZNF217, FLNC, PDE7B, CLDN1, CHD4, PTPN23, EIF4G3, ENAH, NSD3, DYNC2H1, SEMA3A, RSBN1L, BORA, AXIN2, RBM27, CASP3, ACVR1B, MYLK2, FMR1, MCAM, TCF12,
NCOR2, SETD7, S100A11, DZIP1L, BAK1, GABRE, SCN2A, DDN, ZFP91, LPP, HDGFL3, SH3RF3, NYAP1, AGO2, INHBA, SPOCK3, ZBTB20, MCM10, NOVA1, DSPP, CD44, DNAL1, TLR5, RNF38, HEG1,
ARMCX2, MAP9, ADAMTS14, FAM168A, CCDC88A, MALT1, NNAT, DIXDC1, IGF2BP1, SSC5D, SH3BGRL, ZNF280C, GLIS2, NCKAP1, PTPRO, GRHL1, HNRNPA0, SUPT16H, PABIR2, ZNF280D, SNAP25, LMNTD1, RBM44, PSPC1, POLR2A,
ATXN1, TMSB10, TENM4, ATP1B4, RBMS1, IGF1R, AFF2, AFDN, FGF12, BCOR, FGF11, ESCO2, CA9, SPARC, DKK1, BAALC, AQP4, PANX2, CYP19A1, CEP55, SKIDA1, NBEA, AMPD1, BEND4, C6orf118,
NEB, PRRX1, PDAP1, NRK, MTHFD1L, KCNF1, HAS1, PTPN12, TKTL1, THRAP3, SPACA6, CACNA2D1, RRBP1, FBN2, HSP90AA1, SATB1, PTPRD, APP, BICRA, XKR5, CKAP2, ADAMTS19, DOK5, H3C13, WDR26,
HIRIP3, AKAP5, DAAM1, MIDN, MEX3A, ZCCHC7, USP49, NES, LRGUK, HUWE1, PAG1, BLM, SPTBN5, IGF1, KIF23, LDLRAD4, SH3RF1, VIM, SACS, SLC8A2, DIRAS2, DDX6, DMD, SNRNP70, LRRC4B,
SPC25, GOLM2, WDR97, NSD1, CIT, PER2, TBC1D1, ZNF831, SNRPB2, TRIM56, ATXN1L, FOXP1, SLC9B2, CAMSAP2, SPRED3, PPP1R9B, KCNK2, SNTB1, DCP2, KNSTRN, TNNI1, TLE3, RBBP6, HEXIM1, RACGAP1,
TAF1D, PDZD2, C15orf62, HNRNPAB, KRI1, DLGAP5, ZBTB44, LOXHD1, CDK13, SLC17A8, BKGD, NOTCH2, ASPNAT, TRPC7, AGGF1, PTPRE, SEC62, KPNB1, NYAP2, RNF182, CSNK2A2, ARHGAP32, BRIP1, HNF4G, ARGLU1,
KCTD16, FOXO4, EIF4B, CEACAM19, ARHGEF7, ZNF608, PRMT8, ERBIN, MSI2, WASL, CAMK1D, SPHKAP, EIF5B, DLX1, MKI67, USP34, GNAO1, NR4A3, CCDC6, ADGRL1, TSPAN18, FARP1, SEPTIN3, CAPS2, PPP1R9A,
AP1S3, FAM133B, CACNA1E, DPP10, CRTAM, HSPG2, IQGAP3, KAT6A, EID3, SLC10A1, RGP1, TRIP11, DIAPH3, MAP1A, AAK1, FAM169A, MDN1, PALMD, LTA, FSTL1, YLPM1, ZFHX3, PCM1, ARMCX4, FOSB,
MLPH, SRRM1, SUPT6H, TLK2, RO60, BRD10, CAMK2A, TATDN2, FRAS1, WDR49, UNC80, NLRC3, IGF2, PICALM, IFFO2, CASZ1, CDC42BPB, ZBTB33, BARD1, FAXC, ZEB2, PRRC2C, KMT2A, ZSCAN18, RPL4,
RBMS3, EXOC4, LMNB1, TJP1, NDC80, MAP7D3, INF2, SASH1, ATCAY, LOX, UPF3B, RAPH1, PTPN21, HNRNPA1, PTPN5, KIF4A, SRSF12, PPP1R1A, ADNP, NOS1, NFAT5, HES1, PCDHAC2, GRK4, MYBL1,
FAM184A, LSS, NPAT, DST, PTGFRN, ECT2, EPC2, ERICH3, KMT2C, ADARB1, CLSPN, SKA3, AGO1, RTF1, MLLT6, USP27X
